K562 CYCLOCYTIDINE HCL 10NM 24H
Homo sapiens, Enrichr library Sciplex Drug Perturbation Signatures 2025

Set type: genes differentially expressed after treatment with a drug or compound
Resource: https://jaspar.elixir.no/

Up-regulated or higher (497):
ABCB9, ABHD2, ABHD3, ABL1, ACAD9, ACAP2, ACOD1, ACSL4, ACTR3C, ADAMTS14, ADAMTS3, ADARB1, ADD3, AFDN, AFG2A, AK4, AKAP11, ALG6, ANK1, ANKS1A, ANO10, APBA2, ARHGAP18, ARHGAP21, ARHGAP24,
ARHGAP25, ARHGAP6, ARID1B, ARID3A, ASH1L, ASH2L, ASXL1, ATAD2, ATAD5, ATF6, ATF7IP2, ATM, ATP2B4, ATP6V0A1, ATRX, AVL9, BACH2, BCAT2, BCL2L1, BCL2L13, BLTP3A, BPNT1, BRCA1, BRIP1, BRWD1,
BSDC1, BTNL9, CALR, CALU, CARS2, CASS4, CATSPERB, CBX5, CCAR1, CCDC137, CCDC14, CCDC82, CCND3, CCS, CCT4, CD2AP, CD46, CD84, CDC42BPA, CDC42SE2, CDC45, CENPB, CENPP, CEP290, CERS6,
CHD4, CHST11, CIAO2A, CLIP2, CMC4, CNOT10, COCH, COG5, COPE, CPED1, CR1L, CREB3L2, CSNK1A1, CTNNAL1, DCLRE1C, DDIT4, DDX6, DEK, DENND5A, DGKD, DHRS3, DHTKD1, DIAPH3, DLG5, DNA2,
DNAH14, DNAJC1, DNM1, DNMT1, DOCK2, DOCK8, DOK3, DOK7, DPY30, DSN1, DST, DTL, E2F3, E2F7, ECM1, EEF2K, EEIG2, EFCAB10, EHBP1L1, ELAPOR2, ELF2, ELL2, ELOVL5, ELOVL6, ENSA,
EPS15, EPS15L1, ESYT1, ESYT2, ETV6, EXOC3L2, EZR, FAM114A1, FANCD2, FANCI, FASN, FBXL13, FBXO42, FDPS, FERMT3, FGF13, FKBP5, FLNB, FYB1, GAB3, GALNT12, GBE1, GDA, GFOD1, GFPT1,
GMPR, GNAS, GOLGA2, GPAT3, GRAP2, GRB10, GSE1, GSTO1, GTF2F2, HACD3, HAT1, HDAC7, HECTD1, HIBADH, HIP1, HIPK2, HNRNPA3, HOOK3, HPCAL1, HS2ST1, HSDL2, HYCC1, HYOU1, IDH2, IL27RA,
INTS6L, IPMK, IQGAP1, IQGAP2, ITGA2B, ITPR1, KCTD7, KDM1A, KDM4B, KIAA0319L, KIAA1958, KIDINS220, KIF13B, KIF16B, KIF1B, KLHL20, KLHL22, KLHL23, KMT2E, KRTAP11-1, LAMP2, LARP4B, LETMD1, LIMD1, LIN54,
LMO2, LONP1, LRBA, LRIG2, LRP8, LSM14A, LYPLA1, MACF1, MAML2, MAN1A1, MANBA, MAP2K5, MAP2K7, MAP3K3, MAP3K5, MAP3K7, MAP4, MAPK8, MARCHF5, MBNL2, MBOAT2, MBTD1, MCAM, MCM4, MDK,
MED27, MEF2C, MEIS2, MELK, MFGE8, MICAL3, MIGA2, MINPP1, MLLT10, MPHOSPH9, MRPL48, MTR, MUSK, MXD1, MYB, MYBL2, MYH9, MYLIP, MYO18B, MYO1F, MYO3B, NAP1L1, NASP, NAV1, NCAPG2,
NCOA7, NCOR1, NEK7, NEMF, NFATC3, NFIA, NIBAN1, NLK, NLRP1, NMU, NOL10, NOL3, NOTCH1, NPL, NSD2, NSD3, NSMCE2, NUCB2, NUMB, NUP160, NUP210, OAZ1, ORAI2, ORC3, OSBPL8,
OXCT1, OXSR1, P2RX1, P2RY1, PARD3, PARD3B, PAXIP1, PCSK6, PDE4A, PDE7A, PDLIM5, PDSS1, PEX26, PFKFB4, PGPEP1, PHF19, PHLPP1, PHTF1, PI4KA, PICALM, PIGL, PIK3CB, PIP4K2A, PITRM1, PLCL1,
PLD3, PLEKHA2, PLEKHM2, PMS1, POLA1, POLA2, POLE, POLK, POLR1A, PPARGC1B, PPIP5K1, PPP1CC, PPP1R12B, PPP1R16B, PPP1R2, PPP2R5C, PPP3CA, PPP4R3B, PPP6R1, PRAME, PRELID2, PRICKLE1, PRIM2, PRKCA, PRKCB,
PRKRIP1, PRPF3, PRPF6, PSMD5, PSME3IP1, PTAR1, PTPN11, PTPN12, PTPN18, PTPN7, PTPRB, PUM1, QPRT, RAB11FIP3, RAB27B, RABGAP1L, RABGEF1, RAD23B, RAD51B, RAD54L, RANGAP1, RAP1B, RAPGEF1, RAPGEF2, RARS2,
RB1, RC3H1, RCSD1, RESF1, RFX2, RICTOR, RILPL1, RIPOR3, RNASET2, RNF24, RORA, RPN2, RPS13, RPS6KA5, RRM1, RRM2, RSRP1, RUFY1, RUNX1, RYBP, RYR1, SBF2, SCAF11, SCAND3, SDC3,
SDCCAG8, SEPTIN6, SERPINB9, SERPINH1, SET, SF3B2, SF3B3, SFXN4, SHCBP1, SLC20A1, SLC23A1, SLC25A1, SLC25A37, SLC2A13, SLC30A5, SLC35G2, SLC38A10, SLC7A1, SMARCAD1, SMC6, SMG5, SNRK, SNTA1, SNX29, SNX6,
SON, SORBS1, SORCS1, SOS1, SOS2, SPC25, SPIDR, SQLE, SQSTM1, SRPK2, SRSF4, SSBP2, SSH2, ST3GAL2, ST3GAL3, ST6GAL1, ST8SIA6, STAT3, STEAP1B, STIL, STIM1, STOM, STRIP2, STX5, STXBP4,
STXBP5, TAC4, TAF1B, TAOK1, TAOK3, TARS1, TBC1D5, TCERG1, TEAD1, TGFB1, THADA, TIMELESS, TM9SF3, TMC6, TMEM164, TMEM165, TMEM245, TMEM267, TMEM44, TNFAIP8, TNFRSF1B, TNK2, TNPO3, TOR1AIP1, TOR1AIP2,
TPCN1, TRIM27, TRPC1, TRPM7, TRPV2, TSPAN14, TTC28, TTC3, TUBA1B, TULP4, UBA2, UBE4B, UBR1, UBR3, ULK4, UNC13D, UNKL, UPF2, USP12, USP33, USP45, USP48, VASP, VCL, VEZT,
VPS54, VPS72, WDFY3, WDR45B, XPNPEP3, XRCC2, ZBTB38, ZC4H2, ZDHHC14, ZEB2, ZGRF1, ZHX3, ZMYND8, ZNF106, ZNF148, ZNF282, ZNF335, ZNF367, ZNF440, ZNF445, ZNF521, ZNF638

Down-regulated or lower (500):
AAGAB ABHD5 ABL2 ACACA ACBD3 ACLY ACTN4 ADGRB3 ADPGK AGFG1 AGPAT3 AHNAK AKIRIN1 ALDH1A2 AMBRA1 ANAPC1 ANAPC10 ANKRD12 ANKRD17 ANKRD27 ANXA2 AP1G1 ARFGEF1 ARHGAP11B ARHGEF12
ARK2N ARL15 ASPH ASPM ATG7 ATP11C ATP2C1 ATP5IF1 ATP5MC2 ATXN2 AUH AURKA BABAM2 BAZ2A BAZ2B BBX BCAT1 BCR BICRAL BMPR1A BMS1 BOD1L1 BPNT2 BRAF BUB1
BUB1B CA8 CAB39 CABIN1 CAMK2G CCDC47 CCNF CCT3 CD81 CDC14A CDC27 CDCA2 CDCA8 CDK13 CDK17 CDYL CELF1 CENPE CENPF CEP170 CEP192 CEP350 CEP83 CEP95 CHD7
CLOCK CLTC CNOT4 COG4 COMMD10 COPA COX8A CPSF1 CRADD CRK CRKL CRLF3 CSE1L CSPP1 CTBP2 CUX1 CYRIB DCAF1 DCAF10 DCAF5 DDHD1 DDX56 DENND1A DFFA DGCR8
DHX15 DHX30 DIS3L2 DNAJA3 DNAJB6 DNAJC5 DOCK11 DPP8 DSCAM ECPAS EEF2 EGFL7 EIF1 EIF2B3 EIF3A EIF3I EIF3J EIF4G1 ENO1 ERC1 ERP44 ESRRA ETF1 EXOSC7 EYA3
FAM117A FARS2 FBXL17 FBXL20 FBXL5 FBXO28 FBXW7 FDFT1 FHIT FOXJ3 FOXK1 FOXK2 FOXN2 FRRS1 FRS2 FRYL FXR1 FYCO1 GABRG3 GALNT6 GALNTL6 GATAD2B GDNF GLG1 GLYR1
GMDS GNB1 GNGT1 GOLGA4 GOLIM4 GPATCH2L GPBP1 GPHN GSK3B GSTCD GTF2I GTF2IRD1 H2AC6 H2BC8 H4C8 HBG1 HBG2 HDAC2 HDAC8 HDGF HEATR1 HELZ HERC4 HM13 HMGA1
HNRNPAB HNRNPC HNRNPF HNRNPL HNRNPR HOMER1 HSF1 HSP90B1 HSPA9 HUWE1 IARS1 IGF2BP2 IGF2BP3 IGF2R IMMP2L INTS6 INTS9 IP6K1 IPO7 ITFG1 ITPRID2 JARID2 JMJD1C JUP KCNQ5
KCTD11 KCTD3 KDM2A KDM6A KHDRBS1 KHSRP KIF14 KIF2A KMT2A KMT2C KMT5B KNL1 KPNA2 KPNA3 KPNA4 KRT18 KRT8 LAPTM4B LARP4 LAS1L LBR LDLR LIN28B LMNA LNX1
LOC112694756 LRP12 LUZP1 LYN LYRM4 MAML3 MAP2K1 MAP3K2 MAP4K3 MAPK1 MAPKAP1 MARCHF3 MARCHF6 MARCHF7 MARK4 MBD4 MBD5 MCPH1 MDC1 MDN1 MED13L METTL15 METTL16 MIA3 MKI67
MPZL1 MRPL13 MRPS21 MSH3 MSN MTHFD1L MYO16 MYO9B NAA25 NBAS NCAM2 NCAPD3 NCOR2 NDUFAF2 NDUFS4 NIPSNAP2 NLN NPTN NR2F2 NR6A1 NRF1 NSUN2 NUCB1 NUDT5 NUFIP2
NUP153 NUP214 NUP98 NUSAP1 OPA3 OSBPL3 OTUD7B P4HB PABPC1 PACSIN2 PAIP2 PAN3 PANK3 PAXBP1 PDCD10 PDSS2 PDXK PEAK1 PEX14 PEX6 PHF20 PHKB PIF1 PKM PKN2
PKP4 PMEPA1 POGZ POLR2E POT1 POTEF PPA2 PPIB PPM1D PPM1F PPM1H PPP1R12A PPP6R2 PPP6R3 PRKAR2B PRKCSH PRKDC PRMT3 PRRC2C PSMA5 PSMD14 PSPC1 PTBP2 PTCD3 PTEN
PTTG1IP PUM3 QKI QRICH1 QTMAN RAB7A RACK1 RAD21 RAI1 RB1CC1 RBM12B RBM15 RBM33 RBM39 RDX REEP3 RELN REV3L RHAG RHBDD1 RHD RHOA RHOT1 RNASE1 RNF10
RNF213 RNF217 ROCK2 RPL14 RPL15 RPL18A RPL19 RPL23A RPL27A RPL29 RPL31 RPL35 RPL37A RPLP0 RPLP1 RPS12 RPS15 RPS15A RPS17 RPS18 RPS19 RPS3 RPS6KA3 RRP1B RSL24D1
RSRC1 RTN4 SAMD4A SAMSN1 SASH1 SATB2 SCAF4 SCD SCFD2 SCG3 SEC24B SECISBP2 SETD5 SFPQ SGMS1 SKI SLC16A1 SLC1A5 SLC25A13 SLC25A25 SLC35F5 SLC39A6 SLC7A5 SLTM SMARCA4
SMC4 SMIM44 SMYD3 SPG11 SPRED1 SPTBN1 SREBF1 SREBF2 SRFBP1 SS18L1 STAU1 STIP1 STK17B SUPT3H SUPT6H SYNRG TACC3 TAF1D TAF2 TAF3 TAF4 TAF4B TDRD3 TENT4B TET1
TEX10 TGFBR3 TIAM2 TIMM50 TMEM38B TMEM87B TNPO2 TNRC18 TOP1 TOP2A TPM4 TPST2 TRIP11 TRUB2 TTL TYW1 UBAP2 UBAP2L UBC UBE2L3 UBE2O UBE3A UBE3C UBE3D UBL4A
UIMC1 UPF3B URB1 URI1 USP14 USP15 USP25 USP32 USP47 USP53 USP7 USP9X UTP20 UTP4 VAPA VDAC2 WDR43 WDR44 WDR70 WSB1 WWOX WWP1 XKR3 XPO1 XPO6
XRCC4 XRCC5 XRCC6 YARS1 YME1L1 ZBTB35 ZBTB5 ZC3HC1 ZCCHC7 ZDHHC9 ZFAND3 ZFC3H1 ZFPM2 ZKSCAN1 ZNF207 ZNF280B ZNF33A ZNF407 ZNF609 ZNF611 ZNF83 ZNF846 ZNRF3 ZSCAN5A ZZZ3
